# BRD-A19195498_-666_HT29_6.0_h_10.0_um

Organism: Homo sapiens
Source: Harmonizome dataset LINCS L1000 CMAP Signatures of Differentially Expressed Genes for Small Molecules
Set type: small molecule perturbation
Association: gene-small molecule associations by differential expression of gene following small molecule perturbation
Measurement: gene expression by L1000 assay

Increased expression (36):
1060P11.3, CLPTM1, CXCL13, CYP51A1, DDIT4, DHCR24, DHCR7, EBP, FADS1, FADS2, FDPS, GATM, GLRX, HMGCR, HMGCS1, IDI1, IGHD, IGHM, IGKV1-5, IGKV4-1, IGLJ3, INSIG1, KRT14, LDLR, LTF,
MAFB, MSMO1, NEAT1, PGGHG, PRUNE2, RNF167, RSRP1, SCD, SQLE, TPD52, TPP1

Decreased expression (10):
RGS2, MXRA7, MFAP3L, TUSC3, DUOX2, PCP4, ID1, SCGB2A1, TPD52L1, ITM2A
